Organism: Homo sapiens
Source: Enrichr library LINCS L1000 Chem Pert
Set type: genes differentially expressed after treatment with a drug or compound
Resource: https://clue.io/

Up-regulated or higher (158):
TNFAIP3, SAT1, HSPB8, SLC19A2, KRT20, FEZ1, STXBP1, IFI6, IL1B, RRAD, AREG, MCAM, TMSB15A, SERPINB1, CSGALNACT1, CCN2, HSPA6, LAMC2, LEFTY1, CXCL8, TRIM2, DNAJC12, KLF4, SERPINE1, LIMCH1,
RASA1, CFTR, NEDD9, DUSP6, STK17A, SPEN, ABCG1, EMP1, C2CD5, MYO10, CSRP1, IER3, HEBP1, FN1, RPS6KA1, TNC, CASP1, ANXA2, PEG10, FOLR1, HMOX1, EFNB2, DACH1, FABP1, SYBU,
TCIM, FKBP14, CDKN1A, SLC2A3, IL6, CNTNAP2, NFIL3, L1CAM, RTN1, SEL1L3, PRSS23, IGFBP7, FAR2, GPRC5A, LMCD1, TKT, CPM, MIR22HG, TSPAN13, OSBPL10, BASP1, IFI27, IFI44L, ANXA2P2, S100A10,
ASS1, ARL6IP5, DKK2, SELENBP1, LIPG, MMD, ICAM1, PALLD, RCAN1, TSPAN8, INPP5F, CCL20, CD24, MYO1B, ACKR3, VLDLR, NCF2, BLVRA, TSC22D1, DDIT4, VNN1, PI3, GATA3, ARHGAP29, LGALS3,
ANXA5, STOM, CXCL1, RHOB, NPY1R, BHLHE40, IL1A, KIAA0040, FRMD4B, IGFBP3, SLC1A1, ADAMTS1, CLDND1, ISG15, ADD3, AIM2, SGK1, MYC, FADS3, DNAJC6, MMP3, SCPEP1, BIRC3, PLS3, LIF,
CCNG2, OPN3, ADIRF, NAMPT, BAMBI, LGR5, JAG1, THBD, HEG1, BACE2, STC1, MMP1, SARS1, CDKN1C, CES1, CYB5A, LTA4H, CAMK2N1, IL13RA2, CD55, MGST3, LGMN, NDRG1, STMN2, LIMS1,
ATP1B1, TOX3, CD44, FGFR4, G0S2, GLIPR1, IL32, PMEPA1

Down-regulated or lower (66):
ADI1, ALDH5A1, APOBEC3B, AUTS2, BID, CCNB2, CD74, CDC25A, CDK2AP1, COL1A2, COL3A1, COL6A2, CPE, CXCL14, DCK, ELAVL1, EPN2, ESR1, FCER1A, FGFR3, FOXM1, GAMT, GINS2, GSTT1, HDDC2,
HLA-DRB1, HMGA2, HOXA10, ICAM3, IFRD2, IRAK1, JADE2, KAT6B, KEAP1, KIF11, KLK11, KRT1, LAMP1, LTF, MATN2, MEIS2, NIBAN1, NME4, NUP62, OXTR, PAICS, PCLAF, PCNA, PITX1, PLAGL1,
PLK1, POLE2, POLR2I, PSMB6, RAD23B, SERPINF1, SHCBP1, SLC2A10, SORL1, SPRR3, SUV39H1, TLCD3A, TSPYL5, TYMS, UQCRFS1, ZEB1

Gene set: LJP008 PC3 24H-mocetinostat-3.33
